Organism: Mus musculus
Source: Enrichr library RummaGEO DrugPerturbations 2025 (part 2 of 2)
Set type: genes differentially expressed after treatment with a drug or compound
Resource: https://rummageo.com/

Up-regulated or higher, continued:
Tnr, Tomm20, Tomm70a, Tpi1, Tpm1, Traip, Trak1, Trak2, Trank1, Trerf1, Trhde, Trim32, Trim37, Trim44, Trim46, Trim66, Trio, Trnp1, Tro, Trp53i11, Trpc1, Trpc6, Tsc22d1, Tshz3, Tsnax,
Tspan13, Tspan5, Tspoap1, Tspyl1, Tspyl4, Tspyl5, Ttbk2, Ttc19, Ttc3, Ttc7b, Ttc9b, Ttl, Ttll11, Tub, Tuba1b, Tuba8, Tubb3, Tubb4a, Tusc3, Tyro3, Ube2o, Ube2ql1, Ube2v1, Ube3b, Ubqln4,
Ubxn2b, Uchl1, Ugcg, Uhmk1, Unc13a, Unc13b, Unc13c, Unc5a, Unc5d, Unc79, Unc80, Upp2, Usp11, Usp13, Usp14, Usp20, Usp27x, Usp29, Usp32, Usp46, Vamp2, Vat1l, Vdac1, Vezt, Vgf,
Vip, Vopp1, Vps13a, Vsnl1, Vstm2a, Vstm2b, Vstm2l, Vti1b, Vwa5b2, Vxn, Wasf1, Wdr13, Wdr17, Wdr47, Wdr6, Wdr7, Wee1, Wfs1, Wipf3, Wnk3, Wnt10a, Wnt4, Wnt9a, Wsb2, Wscd2,
Wwc1, Xk, Xkr4, Ydjc, Ypel1, Ypel4, Ywhab, Ywhag, Ywhah, Ywhaz, Zbtb18, Zc3h7b, Zcchc12, Zcchc18, Zdbf2, Zdhhc2, Zdhhc22, Zdhhc23, Zdhhc8, Zfp106, Zfp365, Zfp385b, Zfp523, Zfp697, Zfp711,
Zfp804a, Zfr, Zfr2, Zfyve28, Zmat3, Zmat4, Zmiz2, ZNF23, ZNF483, ZNF831, Znrf1, Zranb2, Zwint, Zyg11b

Down-regulated or lower (1456):
Nfkbia, Il16, Vamp3, Rin3, Kat2b, Chdh, Parp12, Plcb2, Tec, Rgs5, Serp1, Rgs3, Phyhd1, Btbd17, Rest, Adamtsl1, Il1rl2, Traf6, Il13ra1, Pabpc1, P4ha1, Atf7, Tbc1d16, Rhog, Cd37,
Cdc42ep2, Osbpl7, Wrap53, Hsd17b4, Tent5c, Man2b2, Nkd1, Naglu, Pde8a, Ifrd1, Vps18, Pald1, Gbgt1, Clic1, Gjd3, Csk, Map3k3, Kndc1, Sh3tc1, Tgif2, Tlr4, Limd1, Glul, Spint1, Plekhf1,
Bco2, Myd88, Rab32, Itga9, Enpp2, Fzd2, Serinc5, Zdhhc20, Stxbp3, Tspan2, Ldlr, Tmem176b, Cracr2b, Lacc1, Trp53, Ivns1abp, Abca2, Lipe, Aim2, Tgfa, Opalin, Parp14, Tcirg1, Psd4, H3-3A,
Aif1, Tlr7, Hhex, Scpep1, Col27a1, Btg2, Ifi30, Btk, Myh11, Klf3, Pkn1, Lrrk1, Zc3h12a, Tlr6, Gcnt1, Lrp5, Ncf4, Ptprc, Slc40a1, Nod1, Ctsc, Epb41l2, Egflam, Klhl4, Ucp2,
Stab1, Mast4, Map4k4, Slc25a18, Prdx1, Glmp, Arhgap30, Ddr1, B2m, Unc13d, Nipal4, Daam1, Ctns, Hk3, Sipa1, Ptpn6, Hmgb2, Slco1c1, Rassf1, Hbp1, Clic4, Galnt6, Osm, Tmsb4x, Osgin1,
Prr14, Nfatc3, Arhgef40, Nfkb2, Pim3, Arhgap27, Scara3, Actg1, Gpr62, Capza1, Mmp28, Sox8, Pik3ip1, Ifngr1, Ifnar2, Midn, Bgn, Adam17, Marchf8, Cttnbp2nl, Tspan15, Fhl3, Npepl1, Nfatc1, Mbd6,
Cd36, Sipa1l2, Tob1, Clcn5, Hbegf, Myo1d, Megf10, Asah1, Szrd1, FCGR1A, Prelp, Lap3, P4hb, Mafk, Rps6ka1, Plxnb1, Maml1, Tnf, Rhbdf2, Dbndd2, Atl3, Ppp1r14a, Hps4, Itpripl2, Cryab,
Tmbim1, Cntn2, Rac2, Atf4, Rasa4, Unc93b1, Ppp1r15a, Itpr2, Cdh19, Nuak2, Lyn, Bcl2l11, Ddx21, Nrros, Rhoh, Dnm2, Phkg1, Il17ra, Cep85, Tagln2, Tmem123, Tram1, Art3, Msmo1, Tmcc3,
Junb, Prdm1, Cdc42se1, Srsf5, Ncf1, Gng11, Aspa, Flii, Numa1, Cln3, Swap70, Ldlrap1, Elovl5, Adamts4, Phlpp1, Fgfr2, Mob3b, Jund, Tbc1d15, Gatad2a, Rhoq, Nfkb1, Tiparp, Polr2a, Bmf,
Cfh, Lims1, Elf1, Kdm6b, Ccl2, Itga6, Tab2, Tpm3, Slc22a8, Eif4g2, Cldn10, Atp13a4, Ctsb, Ttc7, Fermt3, Pyroxd2, Peli2, Pik3c2b, Slc7a10, Nbas, Cyfip1, Nlrp3, Ikzf1, Lpxn, Slc7a7,
Lyl1, P3h4, Dennd1c, Cd2ap, Gper1, Tjp1, Gns, Mcl1, Plod3, Thsd1, Tm4sf1, Myo1g, Snx20, Pbxip1, Insig1, Tmc7, Tmem86a, Mlph, Daam2, Foxo1, Ptgs1, Txnip, Txlna, Irf8, Arf4,
Mob3a, Tsc22d3, Ctsa, M6pr, Sh2b2, Rgs2, Hnrnpf, Abhd4, Arrdc2, Lpar6, Pik3r5, Igsf6, Adipor1, Ripk1, Sned1, Zswim6, Chst3, Zfp280c, Lgals8, B4galt1, Adipor2, Tnfaip8l2, Tifab, Papss1, Smpd2,
Irf5, Tnfaip3, Plekhb1, Pear1, Selenop, Ntn1, Prkcd, Rgl3, Fgfr3, Slc48a1, Klhl6, Foxc1, Gal3st4, Gnai2, Prex1, Gpr146, Tmem98, Lrrc25, Inpp4b, Tent5a, Chsy1, Edil3, Ptma, Klhl25, Ier2,
Themis2, Armc5, Itm2b, Skil, Ecm2, Coq10b, Slc7a11, Vezf1, Ostf1, Gpr37l1, Foxn3, Zfp36, Ninj1, Trim47, Gusb, Syk, Frrs1, Emilin2, Hapln2, Nfkbid, Adgrf5, Myo1f, St3gal6, Cdk19, Scarb2,
Mat2a, Phc2, Rab20, Elf2, Olig2, P2ry6, Sall1, Fli1, Tpcn1, Lrch4, Gjc3, Afap1l1, Dapp1, Garre1, Mta2, Nid1, Qki, Enpep, Pcsk6, Prcp, Gsap, Nfasc, Pik3r1, Arhgap22, Gla,
Piezo1, Cdh23, Ndrg1, Sting1, Abca1, Vamp8, Rigi, Fnbp1, Lamc3, Carhsp1, Tfpi, Fnip2, Arrdc3, Il10rb, Tgfb1, F13a1, Mip, Soat1, Nhlrc3, Il4ra, Gab2, Ralb, Pard3, Erap1, Lipa,
Rab43, Rgs10, Slc27a1, Orai1, Myo1c, Myo1e, Was, Prrg1, Sh2b3, Cgnl1, Tom1, Cdk6, Anln, Inpp5d, Reep3, Tob2, Stk10, Fa2h, Fcrl2, Gng12, Sp1, Snx8, Otulinl, Arap3, Arhgap45, Tmbim6,
Cd33, Slc2a1, Cd63, Cilk1, Lamc1, Chn2, Slc37a2, Pttg1ip, Sh3bp2, Lhfpl2, Tgm2, Cyp4v3, Ankfy1, Nid2, Vgll4, Pls1, Arap1, Tbc1d10a, Mvp, Rap1b, Mapkapk2, Tln1, Itih5, Adamtsl4, Sall3,
Smtn, Med12, Aebp1, Fcho2, Ilk, Tmem39a, Arhgap29, Uaca, Mid1ip1, Fez1, Ctdsp2, Tbxas1, Elmo1, Slc8b1, C1qc, Olfml1, Arsk, Pxn, Rasa3, Lgmn, Srpk3, Fbxo30, Rdx, Hpgds, Il33,
Pld2, Slc1a3, Arrb2, Abcg1, Bcan, Slc15a4, Relb, C1qb, Cpne3, Arhgap23, Plp1, Smcr8, Mtus1, Nfam1, Pacc1, Cln8, Rassf2, Nmral1, Pld1, Slc26a1, Lzts2, Tcf7l2, Cd164, Sik1, Hsd17b11,
Mcm3, Btg1, Oser1, Ctsz, Appl2, Adamts1, Fes, Capn3, Batf, Susd3, Necap2, Irak2, Zbtb7b, Fscn1, Mafb, P2ry12, Snx1, Sun2, Pnrc1, Sirt2, Plaat3, Selplg, Hps3, Cd53, Tns2,
Desi1, Dock8, Rgl2, Rab31, Slc16a3, Naalad2, Mcam, Wnk1, Tm7sf3, Cyp27a1, Sgsh, Map3k11, Clec7a, Maf, Sh3tc2, Aif1l, Ermn, Zscan29, Tbx2, Myorg, Fhod1, Il1a, Csf1r, Cd68, Grn,
Msn, Ncf2, St6gal1, Bmp2k, Lpin1, Ctnna1, Pla2g4a, Arid5a, Mtcl2, Skap2, Il6ra, Plekhg1, Pnp, Bank1, Kat6a, Accs, Aldh3b1, P2rx7, Kif13b, Ccn1, Cdk5rap2, Spsb1, Slc20a2, Tfeb, Sec11c,
Il18, Itpr3, Nfkbie, Stk17b, Cspg4, Gjb1, Csf1, Shc1, B3galt5, Cdc42ep1, Pnpla7, Cd81, Frmd8, Zkscan17, Prox1, Adora3, Arhgap31, Cflar, Dusp6, Lpar1, Rcsd1, Wipf1, Stard3, Ca14, Irf4,
Gab1, Mfsd1, Hpgd, Rffl, Zeb2, Slc11a1, Plxdc2, Evi2a, Secisbp2l, Tlr9, Pdlim5, Erbin, Zfp516, Crtc2, Mylip, Frmd4a, Kcnj8, Hnrnpk, Plxnb3, Tmpo, Apcdd1, Mindy1, Sorbs3, Wasf2, Lbr,
Sqor, Gamt, Sowahc, Spi1, Mboat1, Rgs1, Septin4, Carns1, Kif13a, Trem2, Tpbgl, Tril, Hck, Pllp, Atp2a3, Vegfa, Slc16a1, Filip1l, Plk3, Creb3l2, Sypl1, Ypel2, Dusp16, Map3k8, Ephb1,
Jag1, Plin3, Pmaip1, Ppp1r15b, Edem2, Laptm5, Slc4a2, Sppl2a, Elk3, Ptp4a1, Mfge8, Agmo, Taldo1, Retreg1, Arpc1b, Snx33, Fads6, Tpp1, Cln5, Elovl1, Cd14, Tpst2, Il10ra, Tjp2, Gch1,
Snap23, Efcab14, Cnp, Cercam, Upk1b, Abcc3, Itgam, Tjap1, Slc15a3, Ptbp3, Git2, Vav2, FTL, Eif5, Jmjd1c, Pik3cg, Sema4b, Atp1b3, Fam111a, Gpr155, Ctss, Slain1, Zc3h10, Prkx, Dll4,
Clmn, Scamp2, Jun, Lgals9, Gpam, Myo6, Ltc4s, Llgl1, Mknk1, Gjc2, Spart, Runx1, St18, Cpox, Scaf11, Stat3, Pik3c2a, Rtkn, Sema6d, WASHC2C, Pcna, Acox3, Slc16a6, Tnfaip8, Nfkbiz,
Ccdc141, Nfatc2, Mtmr2, Cpm, KIAA0930, Abi3, Edem1, Apbb1ip, Rap1a, Ecscr, Spata13, Entpd2, Aatk, Pip4k2a, Parvg, Phldb2, Tmod3, Rbpms, Ppfibp2, Dusp1, Neurl3, Nr4a1, Kcna6, Plcl1, Ly6g6f,
Socs3, Tnfrsf1b, Tcn2, Mtmr10, Tmem125, Ddx5, Snx5, Trim36, Efnb3, Il6st, Map3k1, Hic1, Mmp14, Per1, F11r, Npc1, Prkd3, Rcbtb2, Sla, Tnfaip2, Tnfrsf12a, Wdfy4, Gpr37, Apobr, Spty2d1,
Actb, Myrf, Nufip2, Ttc28, Coro1b, Pnpla2, Ptpn1, Chd7, Nipbl, Itpk1, Il1rap, Cd300a, Caskin2, Ankrd13a, Gsn, Slco2b1, Adrb2, Bcl3, Dnaaf9, Coxfa4l2, Tmed5, Tmem229a, Zfp217, Cobll1, Smad7,
Sgce, Itga7, RNASET2, Arhgef1, Slc2a5, Hexim1, Vsir, Arhgap9, Cd74, Vav1, Fgd2, Cd9, Mbp, Sox10, Myh7b, Ltbr, Ugt8a, Nrbp2, S1pr3, Acads, Fam20a, Ado, Irf1, Jak3, Osbpl11,
Rhobtb1, Cebpa, Ly86, Tgfbr2, Abtb2, Sparc, Dhcr7, Dhrs3, Uba7, Sertad1, Enpp6, Stat6, Rsu1, Ptafr, Cd180, Zbtb2, Ctsl, Npc2, Dock11, Lcp1, Syngr2, Notch3, Mlxipl, TP53BP2, Plat,
Pfkfb3, Stard13, Cntrl, Pitpnc1, Plagl2, Kmt5c, Golm1, Card19, Ddx3x, Slc25a45, Rhbdf1, Hes1, Sft2d2, Nfe2l2, Ptprb, Ggta1, Slc39a12, Fam53b, Ets1, Pf4, Clec5a, Gprc5b, Frmd4b, Egr1, Pla2g15,
Hspg2, Myh6, Atp11a, Atp13a5, Tor1aip2, Magt1, Myc, Sgpl1, Qdpr, Srsf3, Klf11, Havcr2, Inf2, Tyrobp, Tspan14, Mob3c, Bcl6, Sh3glb1, Eif4a1, Rnf213, Fcer1g, Itgb5, Tmc6, Adgre1, Gna13,
Tom1l2, Ankrd44, Birc2, Nfya, Adap2, Zdhhc9, Ahnak, Mertk, Rrbp1, Enpp4, Hspa1a, Trim59, Brd2, Fgd3, Galnt4, Heatr5a, Snx29, Fermt2, Hexb, Fam234a, Maff, Tnfaip6, Slc35b2, Wdfy2, Pdgfrb,
Abhd15, Flt1, Elf4, Mog, Pgcka1, Trim26, Sash3, Hhip, Bag3, Ggt5, Il1b, Oaf, Chst7, S1pr5, Hmgn2, Cers2, Gmip, Itch, Kcnk6, Lpcat2, Ptbp1, Rhoa, Marcksl1, Klf4, Tra2b,
Slc29a3, Ppp1r18, Mrtfa, Gpr34, Ppp1r3b, Tnfrsf1a, Pdgfb, Csf3r, Lamp2, Hnrnpa2b1, Ccp110, Ermp1, Itm2a, Smo, Smox, Klf2, Rbm38, Rapgef3, Cybc1, Cyb561a3, Gna12, Abcc9, Padi2, Csf2rb, Cmtm6, Hfe,
Blnk, Dnajb1, Mfng, Arhgef6, Tor3a, Gnai3, Map3k14, Zfp36l2, Gna15, Nes, Gprc5c, Cebpb, Trim65, Ptgds, Lrch1, Il21r, Manba, P2rx4, Plau, Tor4a, Arl4c, Tmem278, Hnrnph1, Rasgrp3, Tgif1,
Taf7, Otud7b, Csrp1, Nckap5l, Daglb, Hvcn1, Ss18, Rad9a, Flcn, Fam107b, Pnrc2, Adcy7, Erf, Slc3a2, Crlf3, Plcg2, Dok1, Adgre5, S100a16, Amotl2, Slc38a3, Erbb3, Pmp22, Tlr2, Prkab1,
Pcf11, Ralgds, Itgb4, Acss1, Parp4, Uap1l1, Fosb, Hadh, Maml2, Arsg, Raver1, Lcp2, Clasp2, Mfsd2a, Tns1, Stard9, Gramd2b, Serinc3, Gdf15, Pan3, Slc15a2, Irag2, Garin4, Zc3hav1, Slc44a1,
Parp9, Lfng, Hcls1, Adam15, Cndp2, Ppp2r3a, Acy1, Eva1a, Creb5, Tlcd1, Gpr157, Tmem144, Pltp, Plekhg2, Tfe3, Zswim4, Slc6a9, Adi1, Mobp, Sec14l5, Dennd2b, Epas1, Hepacam, Litaf, Hspa8,
Galnt10, Errfi1, Aff1, Zfp710, Rrad, Gpr84, Tmem119, Jam3, Fzd5, Arhgap25, Pde3b, Nr3c1, Cd83, Fam91a1, Phldb1, Gpsm3, Lrrc3, Eeig2, Cldn11, Endod1, Snx18, Serpinh1, Plcd4, Alkbh5, Cp,
Zfp740, Cxcl16, Septin2, Cyth4, Plxnb2, Prr5l, Lamp1, Naga, Dnase2a, Klf6, Slc6a11, Slc38a2, Slc9a9, Abcd1, Tifa, Col11a2, Pld4, Lrp10, Creg1, Engase, Slc19a1, Trim56, Herpud1, Slc44a2, Atf3,
Insc, Ier5, Htra1, Grin2c, Als2cl, Ptprd, Cnn3, Bhlhe41, Tppp3, Adgrg1, Rnf13, Pim1, Degs1, Entpd1, Arhgap4, Hspb1, Arhgap12, Rnf122, Mavs, Bfsp2, Khnyn, Wbp1l, Ano4, Ticam1, Rnf19b,
Slc43a2, Abl1, Cebpd, Tle3, Psat1, Gnl3, Rnase4, Mrc2, Ccrl2, Clcf1, Akna, Ier3, Zfp276, Pros1, Heyl, Tprn, Pdia3, Unc5b, Cmtm7, Sgk1, Rftn1, Mepce, Lag3, Anxa3, Svil,
Hcar2, Dusp2, Ccdc88b, Tap1, Srgn, Ddc, Clk1, Ca2, Wdr81, Casp8, Myo18b, Itgb2, Fkbp15, Pdlim4, Tns3, Slc12a2, Slc46a3, Brip1, Ttyh2, Wls, Plcb3, Ssh2, Bin2, Trh, Lpcat3,
Fcgrt, Olfml3, Bcl10, Tmem204, Josd2, Esyt1, Serpine1, Sft2d1, Asap3, Gatm, Cerk, Adss1, Rab3il1, Tmem63a, Anks1, Anpep, Cables1, C3ar1, Hsp90b1, Zfp36l1, Baz1a, Rel, Jup, Dock10, Usp54,
Trim25, H3-3B, Dab2, Itpripl1, Plaur, Ctdsp1, Rps27a, Ehd4, Efhd1, Mknk2, Smpdl3a, Apod, Atp7b, Ppp1r10, Fos, Mag, Sema6a, Tuba1c, Ptn, Prr18, Sbno2, Kcnk13, Crybb1, C1qa, Eml3,
Traf3ip3, Icam1, Liph, Cyba, Nfkbib, Alox5ap, Gpld1, Rnpepl1, Arhgef19, Plek, Snx6, Ddit3, Xrcc3, Lrrc1, Fbrs, Cmklr1, Itga5, Tsc22d4, Smco3, Ncoa3, Ccdc50, Cdc42ep4, Gpr183, APOBEC3H, Icosl,
Fzd7, Abhd5, Irf2bp2, Fyb1, Pacs2, Hspa5, Plekhg3, KIAA1614, Ctsd, Tap2, Cmtm5, Efs, Rinl, Lgals3bp, Ninj2, Picalm, Rela, Vcam1, Homer3, Kdr, Pik3cd, Zfhx3, Sema4d, Dnajb2, Smim3,
Tgfbi, St6galnac3, Myl9, Cd248, Myh9, Fchsd2, Plekho2, Wipi1, Dip2b, Wscd1, Plin2, Cass4, Garem2, Mrc1, Dock2, H6pd, Zfp691, Nckap1l, Lama5, Eef2k, Micall1, Srgap2, Pdlim2, Rgma, Slc38a12,
Tlr3, Ldlrad3, Phgdh, Slco4a1, Fbrsl1, Slc30a10, Slc12a9, Cx3cr1, Rhob, Gsdmd, Apobec1, Map7, Loxl3, Itih3, Hdac1, Rin2, Rassf4, Cpt1a, Cbs, Cald1, Renbp, Arhgdib, Tapbp, Itgb1, Notch1, Crybg3,
Ccnl1, Lama2, Csrnp1, Cldn5, Lgi3, Ntsr2, Nherf1, P2ry13, C5ar1, Chd4, Apold1, Son, Lrig3, Sde2, Gal3st1, Eng, Cysltr1, Bin1, Peds1, Parp10, Rhbdd1, Zfp536, Cmtm3, Hmox1, Dnajb9,
Arhgef10, Cd84, Plekho1, Ctsh, Gltp, Lmo2, Plekhh1, Rasal3, Gpt, Acvrl1, Dip2a, Hacl2, Pag1, Id2, Wsb1, Cd82, S1pr1, Rcbtb1, Pex5l, Sod3, Nde1, KIAA1958, Dock1, Epha2, Prkch,
Hk2, Dock5, Vtn, Arhgap17, Man2b1, Mob1a, Olig1, Marcks, Colec12, Elovl7, Tagap, Inppl1, Nagpa, Abca9, Cd86, Casq2, Notch2, Mical1, Card9, Dazap2, P3h2, Nkx6-2, Pdcd6ip, Igfbp7, Tgfbr1,
Fgfrl1, Dock6, Dnajb13, Srsf2, Plpp3, Pik3ap1, Fmnl3, Gmnn, Folh1, Itprid2, Ticam2, Macf1, Cdk2, Hexa, Itpkc, Rbm39, Gja1, Spry1, Plod1, Itgb3, Phactr4, Kctd12, Vasp, Cotl1, Gadd45b,
Nkain1, Mapkapk3, Slc12a4

Gene list: GSE92457 9 V 10 ETHANOL MOUSE
Study: GSE92457
